# BRD-K67980010

Organism: Homo sapiens
Source: Harmonizome dataset LINCS L1000 CMAP Chemical Perturbation Consensus Signatures
Set type: small molecule perturbation
Association: gene-small molecule associations by differential expression of gene following small molecule perturbation
Measurement: gene expression by L1000 assay

Increased expression (288):
RO60, SREK1, MAPK6, PTPN12, TASOR2, MAN1A2, RNF138, PAK2, SENP6, EIF4G2, ROCK2, ATAD2B, ROCK1, WSB2, ANKRD49, ANKRD12, SEC63, ATRX, PDS5B, SMARCA1, CEP170, CCDC68, RRN3, IGFBP1, NHLRC2,
TP53BP2, DICER1, SMC6, RNF38, PPP6R3, SCAPER, TOPORS, ZEB1, SEC24B, KTN1, NID2, HNRNPA3, BCLAF1, MEX3C, RAB3GAP2, ADNP2, PHACTR2, MSL2, SLC20A2, GNE, STAG1, LIN7C, DENND4A, DIAPH2, AKR1C4,
NCOR1, RBM26, POLI, TRIM24, DDX5, DDX3X, C5, ASPM, SMAD4, RAB6A, MGAM, ZC3H11A, BLTP1, C6orf62, PCF11, MED17, PHLPP1, EDEM3, PPFIBP2, ARHGAP12, TOR1AIP1, PRC1, EP400, MAPK1IP1L, RB1CC1,
CCNT2, THAP12, MORC3, GRB14, COL4A1, PIKFYVE, WWC3, ZNF292, ZDHHC17, CASD1, PANK3, NACA, GBE1, S100A7, SS18, VPS13C, CACNA2D1, SRBD1, MAP4K5, KCNA5, RET, UBE3A, KAT2B, ATP13A3, OPA1,
ZBED5, RAP1GDS1, PHF3, USP34, CUL5, HIPK1, ADAM9, MAP3K1, MORF4L2, BTAF1, SOCS5, VPS54, SF3B1, PRMT8, ARHGAP5, VAMP7, IGFBP5, RFX7, SCUBE3, COL1A2, TMX1, LRRC8B, SACS, CAAP1, LRRC40,
RGP1, ZNF43, CEP350, TRA2B, HNRNPM, PTEN, PPARGC1A, GPATCH8, NRXN3, AKAP9, SLC25A15, KCTD3, PSMD12, PRP4K, NUP160, UBR2, JMJD1C, LINC01963, MYRIP, TAT, TRIM44, C2CD3, PTPN11, FBXL5, ABCA1,
JRKL, SATB1, PNISR, FERMT2, COL6A3, SPARCL1, CPEB3, DOCK10, ATP5F1A, MUC7, ZNF280D, COL3A1, MTMR6, TCF7L1, ERLIN2, MARK1, ZNF107, RIC3, PIBF1, QSER1, HNRNPU, PKN2, RANBP2, TRDMT1, USP47,
SLC6A1, SLC22A3, SHANK2, IPO5, PRRC2C, IBTK, MED14, CFHR2, FAM13B, SENP5, ATP6V0A4, SMCHD1, RASA1, SYPL1, DALRD3, CUL3, TRIP4, NSUN6, NEK1, NAV2, TRPA1, TVP23B, DEK, STAM2, CLPX,
RSBN1, RBFOX2, MASP2, ARFGEF2, ADH1A, PFN2, ZNF750, EMSY, FRYL, TPR, MYO1B, ICE1, PLIN4, CNOT6, PPP4R1, MPO, CENPE, MBL2, ERBIN, SMYD2, FCHSD2, TBX2, DLG1, SLC2A2, IRGQ,
ZC3H7A, KLHDC8A, ZCCHC2, NEK4, ARHGAP11A, TCERG1, UBL3, MTUS2, KNTC1, TOX3, FUBP3, PIK3CA, IKZF2, HNRNPH3, MORF4L1, AKAP6, ATP11B, ELK4, CD5L, MATR3, TCP10L3, KPNA6, CD2AP, CACNA1A, SLTM,
CEP192, PUM2, ADM, DCP2, DHX29, MAP4K3, NUP153, XYLT1, ARMCX2, EIF2B1, GOLIM4, MTOR, OTUD4, CHORDC1, GNAT2, NEU3, FEM1B, NUDT15, ESRRG, GDI2, ST3GAL1, AZGP1P1, TLK1, BCCIP, FNDC3A,
TMED7, ARHGAP25, ASTN2, APOF, CBX5, MYO10, DENND1B, NFASC, FGF12, CNTNAP2, NR4A2, HSD17B6, SS18L1

Decreased expression (270):
NDUFA3, TSEN34, MOSPD3, RAMP1, HDHD3, GSDMD, PRSS22, PSME1, PMS2P5, GPX4, NUBP2, ATOX1, FNDC4, DHCR24, LY6E, NENF, GBX1, FAM174C, TACO1, APEH, ZNF771, RFC2, KIAA0753, TPSD1, BCL2L1,
NAA10, BBLN, PLLP, CARMIL1, HDAC11, TNFRSF1A, OSGEP, SSR4, ELP5, APRT, ZNF576, CCDC51, NIPSNAP1, GP9, ST14, PRKCG, FLRT2, POLM, PDZK1IP1, FIS1, MYL5, ALOX12, TIMM17B, POP7, PRRG2,
DTYMK, MFNG, SLC11A2, THAP3, TEX10, GAMT, HLA-G, VTI1B, SLC25A38, MRPL28, AAAS, BAD, NECAB3, DGAT1, MYRF, MBOAT7, CRYBB2P1, RPL36, ACSF2, SNAPC2, NDUFS7, ZNF384, RRAS, SDHAF1, SLC26A6,
PMS2P3, ZDHHC14, DECR2, ACBD4, ERGIC3, PUS3, MRPL33, TECR, ALOX15B, SPR, CHST12, PRELP, SHARPIN, P3H3, HEMK1, ADCK2, PSMB10, MECR, ST7, HS1BP3, TSLIG2, NOS1, PREB, EEF1D, ZNHIT1,
ITPKA, PLEKHF1, TRMT61A, RIPK4, CCNP, EPHA4, LDOC1, FZD8, NDUFS8, PLEKHG3, PHLDA3, PRDX2, NCKIPSD, LACTB2, RASSF7, C19orf53, TMEM222, CPT2, TRIP10, NDUFA8, SLC52A2, NRGN, H2AC25, WNT7A, CAMK1,
DHX58, TNNT1, DNASE2, GIPC1, KDM5A, DUSP13B, FAM153A, SEMA3B, FMNL1, ANK1, TUSC2, TST, COMMD4, HAAO, LRRC42, RAB5IF, FKBP2, DYNLRB1, SERF2, LPCAT3, ZNF324B, SERPINA1, CST3, U2AF1, PRSS50,
ACOT8, BHLHE41, LDAH, CINP, CDK5, ATP5MC1, SCAND2P, PALM, LIN7B, GRK1, SPAM1, ZNF419, PHLDB1, PQBP1, ZNF446, ZNF428, ZNF76, EPN1, EDF1, GLB1L2, ALKBH4, MOXD1, SLC49A3, TNFSF13, POLR2E,
CDKN1C, RPS14P3, AVPI1, ABHD11, TMEM62, SCNM1, URGCP, SCNN1A, POP4, IRF5, TUBG1, CPTP, ERI3, UROS, EIF4A1, CDKL2, ITGA2B, BIN1, PHYHIP, POLD2, MBD5, NFKBIL1, ELOB, BUD23, LSM2,
GNB1L, URM1, NPY1R, NUDCD3, POLR2L, MYCNOS, FGF6, PRR34, GFUS, HADHA, NPRL2, ECH1, FAXDC2, THOC5, ANKRD2, ECHS1, TRMU, OBSCN, EDEM2, RWDD2B, CTDSPL, DRD2, FADS3, UROD, INTS5,
CHRDL1, HCFC1R1, IGFLR1, ISOC2, PRSS23, SMPDL3B, FASTKD4, ASCC1, NDUFB8, LYPD1, TLL2, GIT1, NEDD8, LMO3, PROCR, MRPS15, TAPBPL, AKIRIN1, SSNA1, GUK1, ASIC2, AGPAT2, AURKAIP1, PDLIM2, BLVRB,
GCAT, PORCN, HBQ1, UNC119, MSLN, ARPC1B, IFIT3, FRMD1, LSM4, NPR1, ILKAP, NOSIP, TBC1D22A, RAB11FIP5, TFPT, DOK3, SOD1, NTAQ1, PHF20, AIFM1
